Gene set: Carrying cardiomyopathy overview mutations associated, PMC6770343 (Table1)
Species: Homo sapiens
Database: Enrichr library Table Mining of CRISPR Studies
Study: PMC6770343
Set type: hits from tables of published CRISPR screens

Genes (141):
ABCC9, ACAD9, ACADVL, ACTC1, ACTN2, ADRB2, AKAP9, ALMS1, ALPK3, ANK2, ANKRD1, BAG3, BRAF, CACNA1C, CALM3, CALR3, CASQ2, CASZ1, CAV3, CAVIN4, CDH2, CHRM2, COL3A1, COX15, CRYAB,
CSRP3, CTF1, CTNNA3, DES, DLG1, DMD, DNAJC19, DOLK, DPM3, DSC2, DSG2, DSP, DTNA, ECRG4, ELAC2, EMD, EYA4, FBN1, FBXO32, FHL1, FHL2, FHOD3, FKRP, FKTN, FLNC,
FOXD4, FXN, GAA, GATA4, GATA5, GATAD1, GLA, GTPBP3, HAND1, HAND2, HCN4, HRAS, ISL1, ITGA7, ITPA, JPH2, JUP, KCNQ1, KLHL24, LAMA4, LAMP2, LDB3, LEMD2, LMNA, LRRC10,
MIB1, MIB2, MRPL3, MRPL44, MYBPC3, MYBPHL, MYH6, MYH7, MYH7B, MYL2, MYL3, MYLK3, MYOZ1, MYOZ2, MYPN, NCOA6, NDUFAF1, NDUFV2, NEBL, NEXN, NKX2-5, OBSCN, P2RX7, PDLIM3, PKP2,
PLN, PPCS, PRDM16, PRKAG2, PSEN1, PSEN2, PTEN, PTPN11, RAF1, RBM20, RRAGC, RTKN2, RYR2, SCN5A, SCO2, SDHA, SGCB, SGCD, SHOC2, SYNE1, TAFAZZIN, TBX20, TCAP, TGFB3, TJP1,
TMEM43, TMEM87B, TNNC1, TNNI3, TNNI3K, TNNT2, TP63, TPM1, TRIM63, TRPM4, TSFM, TTN, TTR, TXNRD2, VCL, ZBTB17
